Genes Down-Regulated In HD Markers In Mouse BV2 Cells GSE54443
Mus musculus, Enrichr library HDSigDB Mouse 2021

Study: GSE54443
Set type: gene signatures collected for Huntington's disease research
Resource: https://www.hdinhd.org/

Genes (63):
Acot6, Add2, Angptl7, Armc10, Ascl2, Ccdc150, Ccdc54, Celf5, Clec1a, Col2a1, Col6a5, Colec11, Cpn1, Crygn, Cspg4, Cyp2s1, Dao, Dmxl1, Dnah10, Dnai3, Drc3, Fcrla, Fuom, Gnmt, Gria1,
Hes2, Hic1, Iqch, Kl, Krtcap3, Ltk, Magt1, Met, Mfsd2b, Mia2, Msrb3, Mtmr11, Pcolce, Pdlim5, Pdzd9, Pex5, Pkd2l1, Plch2, Plekhs1, Plxna3, Prg4, Ptpn13, Ptpn3, Ptprn2, Rnf182,
Samd10, Sh2d2a, Sh3bgr, Slc13a4, Slc44a3, Sncb, Sv2c, Tex38, Tmem25, Tstd1, Ttn, Vsig1, Zc3h12d
